Organism: Mus musculus
Source: Enrichr library RNAseq Automatic GEO Signatures Mouse
Set type: genes differentially expressed between conditions of a GEO RNA-seq study

Up-regulated or higher (250):
Gm4366, Jun, Cdh2, Osr2, Stxbp6, Chd7, Ntn4, S100a4, Rps19-ps9, Gm29605, Aldh3a1, Gabrb1, Slitrk1, Syt11, Foxa3, Hykk, Tsga13, Ptrh2, Slco3a1, Vma21, Galnt18, Gm29214, Phlda2, Prtg, Gm8141,
Ets1, Sez6, Onecut2, Kcnv1, Fyb1, Gm27018, Ca3, GM17374, Phkg1, Ssh2, H2ac19, Slx1b, Gm8823, Gm19087, Gm8566, Sec61a1, Fbxo32, Nampt, Chst11, Gm8534, Gnaz, Rap2b, Gm7389, Sugt1, Ahdc1,
Gadd45a, Gm9294, Ggta1, Gata3, H2aj, Sass6, Gm29228, Adamtsl3, RP23-296K6.1, GM10038, Bbc3, Hhipl2, Ankrd2, Efna5, Exph5, Acot2, Cadps2, Pou6f2, Saa3, Gm29668, Pcdh17, Egr1, Mybbp1a, Gm21988, Ccdc85b,
Gpx2-ps1, Ap3s1, Krt73, Ifi35, Gm15732, Gm8292, Rpl5, Rps27, Gm11225, Nfkb2, D6Ertd527e, Yod1, Pcdh9, Rps7, Prex2, Phip, Dnajb11, Prkg2, Gm16345, Mapt, Bhlhe41, Gm12726, Dync1i1, Bcan, Tor1aip1,
Cadm2, Cnrip1, Dynlt2b, Comt, Slc39a2, Twist1, Srm, Srpx2, Pappa, Map2, Gm17450, Tle1, Gm4925, Scn2b, Lgals3, Lrrc8d, Gm15304, Gm5850, Pde6a, Adra2b, Ifih1, Blvrb, Cdk15, Bicdl1, Pdzk1ip1,
Npm1, Sec11c, Psma6, Cd59a, Kcnf1, Nog, Hoxb1, Rps3a3, Scn3a, Calb2, Tcp11l2, Tle4, Fhl3, Nrg1, Fndc5, Pcsk1n, Mc1r, Nrcam, Dtx2, Neu1, Oxt, Riok1, Ctcfl, Hal, Katnip,
Samtor, Calb1, Gal3st3, Col11a1, Rpl28-ps2, Inpp1, Atox1, Bpnt1, Gm12788, Gm15823, Nap1l1, Gm5641, Gm5279, Zeb2, Rps19, Psmc4, Ndufaf2, Gm14681, Gm7206, Gm7776, Ankrd44, Entpd7, Rce1, Adm, Ttc9b,
Get1, Pir, Ccl5, Gm10036, Grem1, Sertad2, Mrps26, Gm37116, Gm10145, Dpysl2, Gm7281, Map3k1, Fcgbp, Sptbn4, Inhba, Dhodh, Cited2, Mix23, Cxcl1, Gm17100, Lsr, Rps17, Klhl31, Nfkbia, Syp,
Gm14324, Vtn, Gm4468, Tmc5, Slc39a1, Hddc3, Rpl31-ps4, Gm9443, Ccdc63, Rbm8a2, Gm14016, Caln1, Hoxb8, Klkb1, Lbh, Ankrd1, Tbata, Kdm7a, Rad9b, Vamp8, Tmem158, Tmem170, Surf2, Stmn3, Bche,
Plau, Dlx6, Rps11, BC024978, Rnasek, Rorb, Bdnf, Vgf, Lamc2, Sdhc, Setbp1, Gas7, Rrp12, Defb42, Gm12340, Gm8112, Gm7928, Pcdh10, Rac1, Psme2, Ar, RP24-553L18.1, Osgin1, Gm5372, Rps12-ps24

Down-regulated or lower (250):
1700001J11Rik Abhd12 Acly Aco1 Acsl4 Acvr1 Adamts9 Add3 Adgrl2 Adss1 Aff3 Agps Agrn Agtpbp1 Ahr Aida Ankib1 Anln Ano8 Antxr1 Anxa4 Anxa8 Arl6ip1 Axin2 Axl
Bclaf1 Bicc1 Bmp1 Bmp2 Bnip3l-ps Btaf1 Ca12 Cacna1d Card10 Ccr7 Cdc23 Cdca7 Cdh11 Celsr1 Cldn2 Clgn Clip2 Cnnm2 Col18a1 Col4a1 Col4a2 Col5a1 Coro1c Cps1 Cttnbp2
Cyp24a1 Cyp51 D930007J09Rik Dars2 Ddx17 Dgkd Diaph3 Dlst Dnajc13 Dnm1 Dock11 Dock8 Dok4 Dpysl5 Dusp1 Dusp16 Dyrk3 Egln1 Elf1 Elfn2 Elp1 Epb41 Epb41l2 Epb41l4b Ephb2
Erbb3 Erbin Ergic1 Esyt2 F5 Fa2h Fads2 Faf2 Fam76b Farp1 Fbn2 Fn1 Fscn1 Fst Fstl1 Gabrb3 Galnt2 Galnt4 Galnt7 Gem Glce Gm13231 Gm15697 Gm15719 Gm5301
Gm5578 Gm5611 Gm5903 Gpcpd1 Gpsm2 Gramd1a Gucy1b1 Hbs1l Hgd Hif1a Hr Ibtk Ift172 Ift81 Igfbp3 Igfbp4 Igfbp7 Ints1 Ipo8 Itprid2 Kctd3 Kdm1b Kidins220 Kif11 Kif14
Kif16b Kirrel3 Klhl12 Ksr1 Large1 Lrba Lrig1 Lrrk2 Maff Maoa Mapk4 Mcf2l Mcmbp Mecom Meioc Met Mgat5b Mrc2 Mtcl1 Mtmr10 Mtmr12 Mtor Mylk Myrf Ncapg2
Nid2 Npr1 Nptx1 Nsd2 Ntrk3 Nup210 Nxn Ogt P4ha3 Pacs1 Pde1c Pdk4 Pdzd8 Peli1 Pgm2l1 Phldb1 Pitpnm1 Pitrm1 Pja1 Pkn2 Plxnd1 Pnrc2 Pola1 Ppargc1a Ppp3cb
Ppp6r3 Pptc7 Pros1 Prps2 Ptcd3 Ptk2 Ptprd Rad21 Ranbp6 Rarb Rasa3 Rbbp9 Rbl2 Pan2 Rerg Rhob Rimklb Rnf128 Rnf19a RP24-156K15.2 Rtn4rl2 Sack1a Scara5 Scd3 Sdk1
Septin14 Serpinb9d Sgk1 Sh3d19 Sik1 Slc44a1 Socs5 Spag9 Srbd1 Stambpl1 Stat5b Steap3 Stk24 Tbc1d2 Tbc1d8b Tcea1-ps1 Tenm3 Tgfbi Tgm2 Tle2 Tm4sf4 Tmem135 Tmem214 Tmpo Tnfrsf19
Tnik Top2a Tram1 Trappc11 Trim24 Trub1 Txnip Unc13d Urb1 Ush1c Vash2 Vav2 Vav3 Vcan Vldlr Vps4b Washc4 Wipf1 Wls Wnt7b Xpr1 Ythdc2 Zfp275 Zfp664 Zfp703

Gene set: Premature Interacting Bclaf1 Flux GSE142508 1
Study: GSE142508
